Genes Changed In HD Vs Control iPSCs After 105 D Of Differentiation E-MTAB-5964
Homo sapiens, Enrichr library HDSigDB Human 2021

Study: E-MTAB-5964
Set type: gene signatures collected for Huntington's disease research
Resource: https://www.hdinhd.org/

Genes (12):
APOC2, DUOXA2, ETV3, GRB7, HEPACAM2, LCT, LYAR, RAB37, SLCO2A1, TSPAN12, TUB, WNT2
